Organism: Mus musculus (genes given as human orthologs)
Source: Harmonizome dataset GEO Signatures of Differentially Expressed Genes for Gene Perturbations
Set type: gene perturbation
Association: gene-gene associations by differential expression of gene A following perturbation of gene B
Measurement: gene expression by microarray

Increased expression (270):
IFIT2 TRPC5 PRKCB BCAN CLCN3 SELE GDF9 GLG1 CDH13 NUP188 RBM39 NOTCH1 BCL2L13 F5 CRABP1 PIK3CA ATP1A2 KCNH1 MAF DAP KCNA1 TLE4 CCR7 PCP2 MIA3
VPS4B RTN2 CNTN1 SSX2IP CSNK1E FLCN SLC27A2 ITGB5 HDHD2 ADM TTC14 LBR DMKN LGALS3 ELAVL2 WNT4 PLXNA3 RYK ZNF148 MAPT MTARC2 PPIH POU2F1 NFE2L3 KCNMA1
CD5L H1-2 GPD2 ZNF316 ZFX ZFHX3 MRPS15 CRIPT COL19A1 GSDME DNAAF11 H1-10 NAA60 CHRNA1 SPIC ADGRD1 SNX10 ELAVL4 CENPK ELAVL3 PTPN14 TIA1 PREB PSMC3IP NFIA
RAB9A CD47 FLT1 DDAH2 ATP7A HSD17B8 ZSCAN12 FHDC1 KDELR2 ACVR2B NBEAL2 ZNF260 NEUROD2 APOC2 FBN2 ENPP1 POU3F4 DHX36 TYRO3 FSHR KRT83 ZBTB17 AQP4 CMIP PRNP
CACNG2 XRN1 WNT5A SLC25A4 TEKT2 CEL TENT5C EPHA7 ATP5MC1 DDX24 PIAS1 H1-0 WDR46 TMEM183A GRIA2 MARK2 ACSL5 CLDN1 NRIP1 ZBTB16 APBB2 GPR12 UBE2L3 ACAD9 TGFB2
RBP2 OSBPL1A DGCR2 CBFA2T3 HPN SLC16A7 LPL SPHK2 RXRG PRKCE LGR5 CD200 UBE3A PLP1 SAMM50 SLC4A4 HEXA ALCAM AGAP2 TP53BP1 IL6ST WNK1 MCFD2 RMND1 VEGFC
WWC2 IFT25 STAG2 SNRK RFNG PIGU PURA PAK3 BNIP1 PEX11A DUSP8 DRC4 EDIL3 TSSC4 AKIRIN2 CDC42SE1 ASCC1 HTR2C PSME3IP1 TENM4 ATM HOXA1 MTCH1 CAST TMEM40
TRAPPC2L FBXW7 EIF2S2 KIF5B TIE1 SATB1 TRAFD1 AK4 NFIX IL13RA2 NDUFB6 FST CRK GABRB1 SLC27A5 CD28 KLF5 RPS2 MYT1L FOXC1 CCR5 MEF2C EIF5B ACE2 PACSIN1
SYT4 ARID2 SMARCC1 RPP14 ZNF322 PLAU CDC6 PTPN1 RC3H2 ERCC1 ENY2 PRKG2 ZBTB20 CANT1 WNT3 MRPL42 CDCA7 GADD45G ST8SIA2 ZDHHC3 HIPK2 CELSR2 CANX ELOVL6 KCNA3
SMAD4 TOPBP1 IMPDH2 SALL3 PTGDR ETV1 ZNF23 TCF4 IGF1R FH CADM1 KCNJ12 KCNK3 KLF7 FBXW11 MED1 TMEM176A GNA13 NRTN SUCLG1 SP1 CRYGC ACTB STYX IPO4
HNRNPM PSMD8 PTPRB AMMECR1L RUNX1T1 PHLDA1 HOXB13 U2SURP AGRP ID4 TSG101 KLF13 NEXMIF ETAA1 NTN1 SRP54 COPZ1 MXD4 OSBPL11 DNAJB2

Decreased expression (214):
ABCD1, ABCE1, ABI1, ACOT8, ADAMTS1, AKAP7, AKT1, ALG3, ANXA2, ANXA5, AOAH, APLP2, ARAF, ARHGAP21, ARL5A, ASCL2, ATXN7L3B, B4GALT3, BAAT, BABAM2, BAIAP2L1, BGLAP, BRCA2, BTK, BYSL,
CADPS, CALB1, CAMK2A, CARHSP1, CBL, CD160, CD3D, CDX2, CDX4, CERS2, CHRM4, CLEC3B, CNR2, COASY, CORIN, CRHR1, CSF1R, CYP3A7, CYTH1, DAPK2, DDB1, DDOST, DDX52, DHX30, DIO1,
DLX6, DNAJB5, DSP, DYNLT1, E2F5, EFNB3, EFTUD2, EPCAM, ETF1, EVX1, EZH1, F10, F2RL3, FAM111A, FAM3B, FBXO6, FEZF2, FGF1, FGFBP1, FICD, FLI1, FLII, FLT4, GAB2, GABARAPL1,
GALNT10, GALNT6, GBA2, GCM1, GCNT2, GDAP1, GIPC2, GLA, GNG5, GPX7, GRIA4, GRIN1, H1-3, HADHB, HAPLN1, HELLS, HLA-DQB1, HNRNPH1, HRAS, HSBP1, HSF2, HTR5A, IARS2, IDH3B, IFNGR1,
IL2RA, INTS3, IRS1, ITGB1, KCNA6, KCNE5, KMT2E, KRT12, KRT16, KRT84, LAMA4, LAPTM4B, LETM1, LHB, LIFR, LIMK2, LMO1, LSM8, LYPD8, MAFK, MAP3K6, MAP4K2, MAP7, MESP1, MMP10,
MMP3, MPDU1, MRPL3, MRPS28, MRPS31, MS4A2, MSTN, MYO1C, MYO9A, NARS1, NCF2, NDUFS3, NMT2, NSDHL, NTSR2, OCIAD1, OR13J1, OR2S2, OTC, PAX9, PDAP1, PDIA5, PDLIM7, PFKFB2, PFKM,
PGK2, PGS1, PIP, PIP5K1C, PKIG, PLEKHA7, POLA2, POLK, PRCC, PRF1, PSMD2, PTHLH, PTPN11, PTPN20, PTPRA, PTPRK, RFC3, RPS13, RPS20, RPS6KA3, RPS6KB2, RSPO1, S1PR1, SEM1, SGK1,
SH3RF1, SLC22A6, SLC25A39, SLC2A2, SLC38A10, SNX6, SORD, SOX18, ST6GALNAC6, STARD10, STAT1, STAT5A, STRAP, SULT1C3, SYCE2, TACC3, TET1, TFCP2, TGFBR2, TINF2, TM2D1, TMEM106C, TMEM147, TMEM176B, TNFSF4,
TOMM20, TRAF3, TUBA1A, TXNRD3, UFC1, UGT2B28, USP12, USP18, USP39, USP9X, VAV2, VCAN, XPO7, ZFP14

Gene set: ACHE_OE_GDS891_241_mouse_Prefrontal cortex
Study: GDS891
Link: http://www.ncbi.nlm.nih.gov/geo/query/acc.cgi?acc=GDS891
